LJP006 HME1 24H-selumetinib-10
Homo sapiens, Enrichr library LINCS L1000 Chem Pert

Set type: genes differentially expressed after treatment with a drug or compound
Resource: https://clue.io/

Up-regulated or higher (210):
RELB SHFL SIDT2 LMCD1 PNRC1 ROBO1 DCN PLXNB2 CD58 PALLD CYP1B1 WFDC1 OSBPL9 GLUL CYB5R1 ALDOC SCGB1A1 CLU RIOK3 ACKR3 CD47 LBH IFNGR1 SSBP2 MSMB
NFIL3 GLS CRYAB RBP1 TPM1 MYH10 CCDC92 GPNMB ICAM1 GADD45B ARID5B LGALS3BP BLVRB CELF2 IFITM1 PTGIS BGN SERPINA3 S100A11 LOX CSRP2 AOPEP CD24 ID3 MTSS1
JAG1 GATA6 TRIM29 P3H2 SERINC5 PROS1 SULT1A1 CBLB HSPB1 TPST2 ATP2B4 AVPI1 IFIT1 MX1 MAGEA3 KIF5C GRN HSPB8 XAF1 DNAJC6 AHNAK2 PDCD4 CHPT1 RRAS TSPAN31
ATP1B1 SLC16A1 TAGLN OPTN IL1R1 ZNF395 DNAJB2 COL1A2 ISG15 STMN2 TNFAIP2 BCL3 TLE1 ANXA4 LGALS3 TPD52L1 NUPR1 DKK3 IL32 ACTA2 NDRG1 DSTN IGFBP3 MXRA7 MXI1
NFKBIA HLA-B CLIC3 SPON2 TSC22D3 HEG1 IFI6 LMOD1 MATN2 CDKN1C PPIC IRF1 FEZ1 PIEZO2 COL1A1 C1R IFI27 MVP C1S ABHD4 RARRES1 ADA HMOX1 RASSF2 FILIP1L
CNN1 MYL9 OLFML2A EFEMP1 ALDH2 GPC1 DUSP1 IRF9 IFITM2 DDR1 SLC2A1 SCARB1 ASS1 KRT17 SLPI EFNA1 ATF3 TRAM2 HACD1 OSR2 TRIM16 CDKN1A NEFL DRAM1 GPRC5B
TPM2 ST6GALNAC2 FSTL3 VAT1 UBA7 HSPG2 BTG2 DUOX1 CDH3 GALNT2 TXNIP COL3A1 NPR3 SYNPO DSP TNNC1 PIK3C2B ALDH1A1 INSIG1 ACTG2 PKIG SP110 STAT1 CXCL2 ERBB2
ZMIZ1 BST2 SYNC STAT3 IFI30 ZHX2 VLDLR DSE FADS3 LAMB2 P4HA2 RHOB CXCL10 SOD2 IKBKE MAGED2 TRIM22 CEBPD MUC1 C3 TNFSF10 LUM SULF1 GSN ABLIM1
CRIP1 H2AC6 ITGAV TNFAIP3 CFB TNS1 YPEL5 PDGFC FOSL2 TMEM45A

Down-regulated or lower (192):
ACSL1, AREG, ARHGDIA, ASF1B, ASPH, ASPM, AURKA, AURKB, BDH1, BIRC5, BRCA1, BUB1, BUB1B, CAMK2N1, CCNA2, CCNB2, CCND1, CCND2, CCNE2, CCNF, CDC25A, CDC42, CDC6, CDC7, CDK1,
CDT1, CEACAM1, CENPE, CENPN, CENPU, CEP55, CHI3L1, CIT, CKS1B, CLEC11A, CNIH3, COL13A1, CSE1L, CXCL1, DBF4, DCBLD2, DKK1, DLGAP5, DNAJC9, DNMT1, DTL, DUSP4, DUSP6, ECT2, EEF1E1,
EGR1, EGR3, EIF4EBP1, EMP1, ENO1, EREG, ESPL1, ETV1, ETV4, ETV5, EVI2B, EZH2, FANCG, FANCI, FASN, FBXO5, FEN1, FOSL1, FOXM1, G0S2, GAL, GEM, GINS1, GINS2, GTSE1,
H2AX, H4C3, HELLS, HJURP, HMGA1, HMGA2, HOXB7, HSD17B2, IL13RA2, ITGB5, KIF11, KIF14, KIF18B, KIF20A, KIF23, KLK6, LBR, LIG1, LMNB1, LPAR1, LPXN, MAD2L1, MALL, MAP4K4, MCM10,
MCM2, MCM3, MCM4, MCM5, MCM6, MCM7, MELK, MKI67, MMP1, MMP3, MMP9, MREG, MYBL1, NCAPG, NDC80, NET1, NETO2, NRGN, NRP1, NSD2, NT5E, PA2G4, PBK, PCLAF, PCSK1,
PDE4B, PGAM1, PHGDH, PHLDA1, PITPNC1, PLAU, PLK1, PNP, POLE2, POLR3K, PRC1, PRG2, PRIM1, PRKCH, PTGS2, PTPRO, RAC2, RACGAP1, RAD51AP1, RAD54B, RANBP1, RFC5, RRM2, SCGB1D2, SCGB2A1,
SH2B3, SLC14A1, SLC20A1, SLC35F2, SMAGP, SMC4, SOX9, SPAG5, SPC25, SPRED2, SPRY1, SPRY2, SPRY4, SRGN, SRM, SRPK1, ST3GAL6, STC1, STEAP1, STMN1, STX1A, SUV39H1, TACC3, TFPI2, TGFBR2,
TIMELESS, TMEM158, TMEM97, TMPO, TNC, TOP2A, TPX2, TRIP13, TTK, TUBB, TYMS, UBE2C, UBE2S, UPP1, VRK1, YKT6, ZWINT
